Organism: Homo sapiens
Source: Harmonizome dataset DeepCoverMOA Drug Mechanisms of Action
Set type: drug perturbation
Association: gene-small molecule associations by differential expression of gene following small molecule perturbation
Measurement: protein expression by mass spectrometry

High expression (100):
- HMGCR (3-hydroxy-3-methylglutaryl-CoA reductase)
- HMGCS1 (3-hydroxy-3-methylglutaryl-CoA synthase 1)
- FDFT1 (farnesyl-diphosphate farnesyltransferase 1)
- APOB (apolipoprotein B)
- SQLE (squalene epoxidase)
- MSMO1 (methylsterol monooxygenase 1)
- INPP5J (inositol polyphosphate-5-phosphatase J)
- IDI1 (isopentenyl-diphosphate delta isomerase 1)
- SCD (stearoyl-CoA desaturase)
- PCSK9 (proprotein convertase subtilisin/kexin type 9)
- STARD4 (StAR related lipid transfer domain containing 4)
- SEMG1 (semenogelin 1)
- CYP51A1 (cytochrome P450 family 51 subfamily A member 1)
- FGFBP1 (fibroblast growth factor binding protein 1)
- ELOVL6 (ELOVL fatty acid elongase 6)
- MVK (mevalonate kinase)
- DHCR7 (7-dehydrocholesterol reductase)
- LSS (lanosterol synthase)
- SC5D (sterol-C5-desaturase)
- HSD17B7 (hydroxysteroid 17-beta dehydrogenase 7)
- LPIN1 (lipin 1)
- MT2A (metallothionein 2A)
- MT1X (metallothionein 1X)
- MARCHF7 (membrane associated ring-CH-type finger 7)
- CD63 (CD63 molecule)
- ACSS2 (acyl-CoA synthetase short chain family member 2)
- ACAT2 (acetyl-CoA acetyltransferase 2)
- DHCR24 (24-dehydrocholesterol reductase)
- LDLR (low density lipoprotein receptor)
- FADS1 (fatty acid desaturase 1)
- SLC38A2 (solute carrier family 38 member 2)
- FDPS (farnesyl diphosphate synthase)
- MT1E (metallothionein 1E)
- TMEM59 (transmembrane protein 59)
- C6orf62 (chromosome 6 open reading frame 62)
- MICB (MHC class I polypeptide-related sequence B)
- FTL (ferritin light chain)
- MVD (mevalonate diphosphate decarboxylase)
- NEU1 (neuraminidase 1)
- ERG28 (ergosterol biosynthesis 28 homolog)
- NDFIP2 (Nedd4 family interacting protein 2)
- ALDOC (aldolase, fructose-bisphosphate C)
- NSDHL (NAD(P) dependent 3-beta-hydroxysteroid dehydrogenase NSDHL)
- PDP2 (pyruvate dehydrogenase phosphatase catalytic subunit 2)
- SREBF2 (sterol regulatory element binding transcription factor 2)
- KMT2B (lysine methyltransferase 2B)
- SCARB1 (scavenger receptor class B member 1)
- UPF3A (UPF3A regulator of nonsense mediated mRNA decay)
- SLC30A1 (solute carrier family 30 member 1)
- TNFSF9 (TNF superfamily member 9)
- MT1L (metallothionein 1L (pseudogene))
- ZNF189 (zinc finger protein 189)
- FASN (fatty acid synthase)
- SLC29A2 (solute carrier family 29 member 2)
- LRIG3 (leucine rich repeats and immunoglobulin like domains 3)
- HGFAC (HGF activator)
- FTH1 (ferritin heavy chain 1)
- NDFIP1 (Nedd4 family interacting protein 1)
- MCL1 (MCL1 apoptosis regulator, BCL2 family member)
- FGG (fibrinogen gamma chain)
- HMOX1 (heme oxygenase 1)
- SYNE4 (spectrin repeat containing nuclear envelope family member 4)
- ZNF672 (zinc finger protein 672)
- MICA (MHC class I polypeptide-related sequence A)
- TM7SF2 (transmembrane 7 superfamily member 2)
- ABHD3 (abhydrolase domain containing 3, phospholipase)
- N4BP2 (NEDD4 binding protein 2)
- NPC1 (NPC intracellular cholesterol transporter 1)
- GNE (glucosamine (UDP-N-acetyl)-2-epimerase/N-acetylmannosamine kinase)
- PTTG1IP (PTTG1 interacting protein)
- FN1 (fibronectin 1)
- CYP24A1 (cytochrome P450 family 24 subfamily A member 1)
- ITM2C (integral membrane protein 2C)
- TMEM97 (transmembrane protein 97)
- ACLY (ATP citrate lyase)
- UNC13A (unc-13 homolog A)
- SLC39A3 (solute carrier family 39 member 3)
- PCYT2 (phosphate cytidylyltransferase 2, ethanolamine)
- PLPP2 (phospholipid phosphatase 2)
- IDH1 (isocitrate dehydrogenase (NADP(+)) 1)
- PEG10 (paternally expressed 10)
- APOE (apolipoprotein E)
- DEPDC1B (DEP domain containing 1B)
- ACVR1B (activin A receptor type 1B)
- TEN1 (TEN1 subunit of CST complex)
- TREX1 (three prime repair exonuclease 1)
- TPST2 (tyrosylprotein sulfotransferase 2)
- CDPF1 (cysteine rich DPF motif domain containing 1)
- ZNF444 (zinc finger protein 444)
- GCH1 (GTP cyclohydrolase 1)
- LRP8 (LDL receptor related protein 8)
- SOX4 (SRY-box transcription factor 4)
- SAYSD1 (SAYSVFN motif domain containing 1)
- CLSTN3 (calsyntenin 3)
- FAR1 (fatty acyl-CoA reductase 1)
- RTN4R (reticulon 4 receptor)
- FRRS1 (ferric chelate reductase 1)
- FLII (FLII actin remodeling protein)
- MPV17L2 (MPV17 mitochondrial inner membrane protein like 2)
- ACACA (acetyl-CoA carboxylase alpha)

Low expression (100):
SGSH, PYGM, SULF2, ADIPOR1, SSNA1, CABLES2, TSPAN14, SLC45A1, TSPAN31, C15orf40, PSMC1, GALNT5, ZBTB41, OXNAD1, GBA1, ADAMTS7, COMMD9, IGFBP6, ATP6V1F, SLC39A10, HSPG2, PCMTD2, ZNF263, HGH1, HRH1,
PHLDB3, AURKAIP1, GAS2L1, ALDH3B1, STK40, DALRD3, SLC39A4, TSPAN5, C14orf119, DOHH, TMEM177, SPPL3, GID8, CFAP58, SYTL2, B3GNT3, IMMP2L, SLC35A4, TPRG1L, ELFN1, L1RE1, H2AC18, PUSL1, FDXACB1, SRD5A3,
ERCC1, GGACT, PCBD2, RASGRP2, ADGRE2, CREB3L2, MAGEF1, KCTD18, DTNA, MAIP1, HS6ST1, GPCPD1, CDC37, ZNF503, RSAD1, SERPING1, GTPBP8, PHC1, SP140, RMND5B, COMMD6, B4GALNT1, PNKD, RXRG, TMEM186,
STC2, AASS, TP53, ANAPC11, RUFY3, AKT1S1, DUOX1, IRF5, GATC, MCM9, PXDN, HTD2, ASIC1, ZSCAN5A, PRR3, ATP5PF, STK17A, COX15, CCDC77, ARMC7, AADAT, COX18, CCDC90B, CMIP, CD55

Gene set: Cyclopamine
A piperidine that has formula C27H41NO2. (Chemical Entities of Biological Interest Ontology, CHEBI_4021)
Link: https://pubchem.ncbi.nlm.nih.gov/compound/442972
